Organism: Homo sapiens
Source: Enrichr library L1000 Kinase and GPCR Perturbations
Set type: genes differentially expressed after knockdown, knockout, mutation or overexpression of the named gene
Resource: https://clue.io/

Up-regulated or higher (300):
AACS, AARS1, ABL1, ACAA1, ACSBG1, ADAM22, ADGRG3, AFF3, AICDA, ALDOB, ANXA3, AP1S1, APBB1, APOL3, ARHGEF12, ARHGEF15, ARHGEF3, ASMTL-AS1, ATP2A1, ATP2B4, ATP4A, ATXN3, ATXN7, B3GALT5, BAK1,
BCKDK, BFSP2, BLCAP, BTBD8, C10orf95, C1QL1, CACNA1G, CACNG1, CADPS, CAMK2G, CCDC9, CD93, CDH18, CDHR5, CDIP1, CDK17, CDR1, CDX2, CEACAM3, CELF3, CEMP1, CEP43, CHTOP, CINP, CLEC2B,
CLTB, COL6A1, COL8A1, CORO1A, COX6A2, CRYGC, CTNNA1, CXCL2, CYP46A1, CYREN, DCAKD, DDR1-DT, DECR2, DENND2D, DHPS, DMPK, DMWD, DOP1B, DTWD1, DTX4, DYNC1I2, DYNC1LI2, EDA, EEA1, EIF3A,
ELL, ELSPBP1, EPHA5, EPHA7, EPS8L2, ERCC1, ERLIN2, ESRRB, ETV2, EXOC6B, FAM162A, FAM204A, FBP2, FBXW4P1, FKRP, FOXJ1, GABRA6, GARNL3, GBX1, GDPD2, GH1, GHRHR, GNAT3, GOLPH3L, GSDMB,
H3C8, H4C6, HADH, HAUS5, HEXA, HLA-DMA, HLCS, HS1BP3, HSPB3, HTR4, IFT122, IFT57, IGFBP7, IL1RAP, IL22RA1, ILF3, INPP4A, JPH2, KATNBL1, KIAA1661, KIF25, KLK13, KRT35, KRT36, LDLR,
LGALS14, LIAS, LMO4, LOC100128640, LRP2BP, LRRC2, LRRC37BP1, MAD1L1, MAFK, MAGEB4, MAGEC3, MAN1B1, MAP2K5, MAP2K7, MAPKAPK5, MASP1, MAU2, MCM3AP, MED25, MEGF8, MEOX2, MGA, MGAT1, MGAT5, MIA2,
MLST8, MNS1, MPHOSPH8, MRPL4, MSRB2, MTMR10, MTNR1A, MUC2, MYBPC2, MYF5, MYH1, MYO19, MYO7B, MYOD1, MYT1, NAGK, NAV3, NCF4, NCSTN, NDUFA2, NECTIN2, NEK11, NEUROD2, NIPBL, NOC3L,
NRDC, NUDT15, NUDT2, NUDT7, OBSCN, ODR4, OR11A1, OR1A2, OR2F2, OR3A3, P2RY4, PADI1, PAK4, PCDHGA11, PCSK5, PFKFB2, PHLDA3, PIK3C3, PINK1, PISD, PITPNB, PNMA2, PNP, POFUT2, PPIL6,
PPIP5K1, PPM1G, PPP1R37, PPP2R5E, PPRC1, PPY2P, PRAMEF10, PRKCE, PRKN, PSMD5, PTPRJ, PVR, PWAR5, PYGM, RAB28, RACK1, RAMP1, RAPGEF4, RBBP5, RECK, REEP2, RFX1, RIPK4, RNF126P1, RNF220,
RPS20, RPS9, RUFY3, S100PBP, SAMD4B, SCN8A, SCN9A, SERPINB13, SESN1, SHFL, SLC1A7, SLC30A4, SLC8A1, SLC9A7, SLIT1, SNX1, SNX5, SOCS3, SOX4, SPAM1, SPATA1, ST8SIA3, SYT2, TAF1B, TAF6,
TAF6L, TARS1, TBX4, TCTN1, TDRKH, TESPA1, THRA, TLL2, TLR4, TM4SF5, TMBIM1, TMEM161A, TMEM242, TNFSF8, TNNT3, TNXB, TOP6BL, TOX4, TP53BP1, TP53I11, TPM3, TRABD, TRAPPC6A, TRAPPC9, TRPC1,
TRPC3, TRPM1, TTC38, TULP1, TXNIP, ULK4, USP32, USP49, VIL1, WLS, WWC1, XYLB, YBX3, ZBTB7A, ZFP36, ZKSCAN7, ZMAT5, ZNF132, ZNF493, ZNF589, ZNF613, ZNF667, ZNF695, ZNF816, ZNF821

Down-regulated or lower (300):
NPIPA1, NELFA, ACRV1, C1orf21, EXOSC2, TGIF2, AKAP6, TRAPPC8, MAN1A2, NOTCH1, SLC7A6, IGKV1D-8, LLGL1, WNT8B, ASTN1, BPY2, PCDHB17P, PRMT2, PRKAG2, ALDH1B1, CTNS, RABL3, AANAT, BRF2, BECN1,
FANCI, ASCL1, SRRT, TCEAL1, GABRA3, GRM2, NACA, MTDH, STAT4, LINC00837, FOXD2, PPP2R3A, MC2R, PCSK2, ZNF510, DMTN, UROS, SPECC1L, MAMLD1, KCNQ3, PAN2, MBP, NUDCD3, HCG9, TPPP,
GNA12, TXNRD1, CA5BP1, SENP5, RETREG2, C16orf95, TMEM106B, JADE1, ZNF280B, BIRC5, FAM174C, CD8B, TBC1D19, MOSPD3, MYH13, CDK4, STAM2, KLHL28, DENND4B, GSTT2, HOXB13, GTSE1, SPEG, CCDC86, KDELR3,
ALOX12P2, SEPTIN2, CYSLTR2, SLC4A10, TBX6, CYRIB, TTLL7, SRSF2, GGA1, RPS15A, XPO6, RBMXL2, LPAL2, GPR75, GPR107, ATP6V0C, TIMM13, TUBB7P, GDAP2, PNLIP, IST1, CHAC1, KCNV1, CEP76, CYP2C9,
AHCTF1, H4C2, PPP2R5D, LAMTOR2, UBE3C, PTTG1, TRA2B, NEUROD6, CD80, PPP1R2C, SLC17A2, PPY, MEN1, DGCR2, CRCP, RAD17, APIP, MATR3, CCDC134, MICAL1, LPAR3, ANXA2P3, LRRC14, BOK, OR52A1,
DDX43, MCTP2, CPEB3, TLL1, FSCN3, DICER1, RNF40, BCL2L13, CAPN11, C2orf42, NPY2R, GRIN2D, SLC9A2, VPS28, MUS81, EP400, PHTF1, SLC18A1, DMAC2L, TCP11, HSP90AA1, RAB4A, CSNK1G2, KANK3, TIAM1,
KCNH6, SOS2, BRCA1, TUBG2, SLC4A1AP, CAB39, STC1, H1-1, RSU1, POP1, CD47, CHFR, ANKS1B, PPIG, FASTK, AFDN, PARP6, RYK, ANO1, SOSTDC1, BCORL1, GIT1, RABIF, AKIRIN1, UNC93B1,
ZNF646, PSMB1, RUBCN, TM2D1, CDK5R2, GJB3, IAPP, COPS7B, TAFAZZIN, IZUMO4, FPR3, MLEC, SLC12A1, HSPA4L, SLC25A31, GRM3, KLRD1, TM9SF1, DDB1, PGBD5, ENTREP3, THAP10, DHX29, SERP1, EMC1,
FAM53B, NPHP4, HYAL3, STUB1, KRT37, RGS9, HTR2A, PRC1, CDC45, KIF5A, PRSS1, NPY5R, IGHG1, PRKACG, CBL, OR3A1, NDRG4, LYN, WNT4, CUL9, OLAH, KDM8, CABP1, MORC3, NUMA1,
KRTAP4-7, CDH20, ZKSCAN1, NAA80, MAP3K6, SS18L1, TEX12, SERINC3, SCAMP2, SMAD6, JPT2, CTNNA2, TRIM27, MIEF1, CNTLN, EIF4B, CEP350, LSG1, CRELD2, SLC13A2, GAGE1, CD33, ELOA2, SATB2, SNHG20,
SLC19A1, LYRM1, TRAPPC14, MAGT1, MAPK9, SCAND2P, CSN3, FANCA, IFNA6, CANT1, LOC157562, HBEGF, CFAP46, CNTN1, MTCL2, RFC5, MAPK8, PER2, REV1, FLJ21369, TFR2, ZNF8, ATG3, COL18A1, OMP,
ROPN1B, TAS2R7, NAV2, TRMT112, CCDC87, CSN2, ULBP2, LIG4, FBXO41, AGFG1, PLCB2, MYLK, LTC4S, COBLL1, JMJD7, KCNC4, MUC3A, MS4A3, HMGXB3, SDHB, SAMD14, IDE, NUBP2, SNRNP27, CDK3

Gene set: RIPK4 knockdown 96h PC3
